CPC007 VCAP 6H-psh 021-10.0
Homo sapiens, Enrichr library LINCS L1000 Chem Pert

Set type: genes differentially expressed after treatment with a drug or compound
Resource: https://clue.io/

Up-regulated or higher (16):
ASRGL1 CTSL CYLC1 DTNB GABPB1 HMOX1 IGHMBP2 NPEPL1 PCNA PKLR REEP4 RPA1 SLC27A3 TAF4 TBC1D1 TOX4

Down-regulated or lower (7):
- ACTB (actin beta)
- ARAP2 (ArfGAP with RhoGAP domain, ankyrin repeat and PH domain 2)
- BBX (BBX high mobility group box domain containing)
- CGREF1 (cell growth regulator with EF-hand domain 1)
- CHD3 (chromodomain helicase DNA binding protein 3)
- CLSPN (claspin)
- DENR (density regulated re-initiation and release factor)
